# rofecoxib-463

Organism: Homo sapiens
Source: Harmonizome dataset CMAP Signatures of Differentially Expressed Genes for Small Molecules
Set type: small molecule perturbation
Association: gene-small molecule associations by differential expression of gene following small molecule perturbation
Measurement: gene expression by microarray

Increased expression (97):
- CCSER2 (coiled-coil serine rich protein 2)
- PADI2 (peptidyl arginine deiminase 2)
- TGFBRAP1 (transforming growth factor beta receptor associated protein 1)
- GABBR2 (gamma-aminobutyric acid type B receptor subunit 2)
- HERC2P3 (HERC2 pseudogene 3)
- CETN1 (centrin 1)
- LOC729164
- CLEC11A (C-type lectin domain containing 11A)
- SYT13 (synaptotagmin 13)
- LHX3 (LIM homeobox 3)
- OR7E156P (olfactory receptor family 7 subfamily E member 156 pseudogene)
- DTNA (dystrobrevin alpha)
- SLC28A1 (solute carrier family 28 member 1)
- FARP1 (FERM, ARH/RhoGEF and pleckstrin domain protein 1)
- CREB3L1 (cAMP responsive element binding protein 3 like 1)
- EXTL2 (exostosin like glycosyltransferase 2)
- SUPT7L (SPT7 like, STAGA complex subunit gamma)
- RSL1D1 (ribosomal L1 domain containing 1)
- ZNF576 (zinc finger protein 576)
- SYNGR1 (synaptogyrin 1)
- TAF15 (TATA-box binding protein associated factor 15)
- ACRV1 (acrosomal vesicle protein 1)
- COQ3 (coenzyme Q3, methyltransferase)
- CAPN3 (calpain 3)
- RARB (retinoic acid receptor beta)
- IL13 (interleukin 13)
- SLC50A1 (solute carrier family 50 member 1)
- ICAM1 (intercellular adhesion molecule 1)
- PSG3 (pregnancy specific beta-1-glycoprotein 3)
- AMT (aminomethyltransferase)
- SLC39A2 (solute carrier family 39 member 2)
- MMP14 (matrix metallopeptidase 14)
- DDX23 (DEAD-box helicase 23)
- HHIPL2 (HHIP like 2)
- ZNF276 (zinc finger protein 276)
- TBC1D16 (TBC1 domain family member 16)
- MAN1C1 (mannosidase alpha class 1C member 1)
- ACAN (aggrecan)
- CST4 (cystatin S)
- PKNOX2 (PBX/knotted 1 homeobox 2)
- KCNJ5 (potassium inwardly rectifying channel subfamily J member 5)
- ASF1A (anti-silencing function 1A histone chaperone)
- SLC13A3 (solute carrier family 13 member 3)
- ABCA1 (ATP binding cassette subfamily A member 1)
- BRAF (B-Raf proto-oncogene, serine/threonine kinase)
- GDPD3 (glycerophosphodiester phosphodiesterase domain containing 3)
- PTPN2 (protein tyrosine phosphatase non-receptor type 2)
- CD53 (CD53 molecule)
- LUZP4 (leucine zipper protein 4)
- BNIP1 (BCL2 interacting protein 1)
- CILP (cartilage intermediate layer protein)
- TINF2 (TERF1 interacting nuclear factor 2)
- ABAT (4-aminobutyrate aminotransferase)
- JAKMIP2 (janus kinase and microtubule interacting protein 2)
- PSG6 (pregnancy specific beta-1-glycoprotein 6)
- AKAP8L (A-kinase anchoring protein 8 like)
- NCS1 (neuronal calcium sensor 1)
- PTPRA (protein tyrosine phosphatase receptor type A)
- PON3 (paraoxonase 3)
- PIGR (polymeric immunoglobulin receptor)
- SFTPB (surfactant protein B)
- NRXN1 (neurexin 1)
- PLAGL2 (PLAG1 like zinc finger 2)
- TIAM2 (TIAM Rac1 associated GEF 2)
- IRF2 (interferon regulatory factor 2)
- ATP5MC2 (ATP synthase membrane subunit c locus 2)
- BGN (biglycan)
- ASB13 (ankyrin repeat and SOCS box containing 13)
- SLC4A4 (solute carrier family 4 member 4)
- IL10RA (interleukin 10 receptor subunit alpha)
- CDIPT (CDP-diacylglycerol--inositol 3-phosphatidyltransferase)
- RET (ret proto-oncogene)
- MED31 (mediator complex subunit 31)
- AVPR1B (arginine vasopressin receptor 1B)
- DHX29 (DExH-box helicase 29)
- VWA5A (von Willebrand factor A domain containing 5A)
- IL1RAPL2 (interleukin 1 receptor accessory protein like 2)
- GREB1L (GREB1 like retinoic acid receptor coactivator)
- CD8A (CD8 subunit alpha)
- LOC647070
- PLIN2 (perilipin 2)
- TSPYL2 (TSPY like 2)
- CHRNA9 (cholinergic receptor nicotinic alpha 9 subunit)
- CAV3 (caveolin 3)
- SRD5A1 (steroid 5 alpha-reductase 1)
- OAS2 (2'-5'-oligoadenylate synthetase 2)
- AFF1 (ALF transcription elongation factor 1)
- LY86 (lymphocyte antigen 86)
- BICD1 (BICD cargo adaptor 1)
- CELF2 (CUGBP Elav-like family member 2)
- TRIM14 (tripartite motif containing 14)
- ATF7IP2 (activating transcription factor 7 interacting protein 2)
- OASL (2'-5'-oligoadenylate synthetase like)
- KYNU (kynureninase)
- FGF4 (fibroblast growth factor 4)
- OR7A17 (olfactory receptor family 7 subfamily A member 17)
- ADTRP (androgen dependent TFPI regulating protein)

Decreased expression (98):
- ZNF189 (zinc finger protein 189)
- MYL3 (myosin light chain 3)
- PJA2 (praja ring finger ubiquitin ligase 2)
- KCNA6 (potassium voltage-gated channel subfamily A member 6)
- TNKS2 (tankyrase 2)
- TRIM58 (tripartite motif containing 58)
- PISD (phosphatidylserine decarboxylase)
- DNAJB2 (DnaJ heat shock protein family (Hsp40) member B2)
- CRIP1 (cysteine rich protein 1)
- EDC4 (enhancer of mRNA decapping 4)
- MEIS3P1 (Meis homeobox 3 pseudogene 1)
- KIFC1 (kinesin family member C1)
- IL25 (interleukin 25)
- BSCL2 (BSCL2 lipid droplet biogenesis associated, seipin)
- PPIP5K1 (diphosphoinositol pentakisphosphate kinase 1)
- UBXN6 (UBX domain protein 6)
- MED9 (mediator complex subunit 9)
- PTBP2 (polypyrimidine tract binding protein 2)
- CERT1 (ceramide transporter 1)
- ETV4 (ETS variant transcription factor 4)
- ALG9 (ALG9 alpha-1,2-mannosyltransferase)
- LYPD3 (LY6/PLAUR domain containing 3)
- DLK2 (delta like non-canonical Notch ligand 2)
- POTEKP (POTE ankyrin domain family member K, pseudogene)
- DPYD (dihydropyrimidine dehydrogenase)
- TMEM127 (transmembrane protein 127)
- FGF6 (fibroblast growth factor 6)
- RGP1 (RGP1 partner of RAB6A GEF complex)
- GNG11 (G protein subunit gamma 11)
- TRAPPC11 (trafficking protein particle complex subunit 11)
- TSKU (tsukushi, small leucine rich proteoglycan)
- FCGRT (Fc gamma receptor and transporter)
- STXBP3 (syntaxin binding protein 3)
- LHPP (phospholysine phosphohistidine inorganic pyrophosphate phosphatase)
- PRKRIP1 (PRKR interacting protein 1)
- BICRA (BRD4 interacting chromatin remodeling complex associated protein)
- THOC6 (THO complex subunit 6)
- CDK9 (cyclin dependent kinase 9)
- SSNA1 (SS nuclear autoantigen 1)
- UBA3 (ubiquitin like modifier activating enzyme 3)
- LAMP3 (lysosome associated membrane protein 3)
- YPEL1 (yippee like 1)
- ESM1 (endothelial cell specific molecule 1)
- PRSS50 (serine protease 50)
- ALDH2 (aldehyde dehydrogenase 2 family member)
- COL19A1 (collagen type XIX alpha 1 chain)
- HP1BP3 (heterochromatin protein 1 binding protein 3)
- HDHD3 (haloacid dehalogenase like hydrolase domain containing 3)
- KRI1 (KRI1 homolog)
- PACSIN3 (protein kinase C and casein kinase substrate in neurons 3)
- TSSC4 (tumor suppressing subtransferable candidate 4)
- BTBD2 (BTB domain containing 2)
- SERPINH1 (serpin family H member 1)
- SLC6A5 (solute carrier family 6 member 5)
- FAF1 (Fas associated factor 1)
- TET3 (tet methylcytosine dioxygenase 3)
- SERPINB10 (serpin family B member 10)
- SLC4A2 (solute carrier family 4 member 2)
- BLMH (bleomycin hydrolase)
- PLEKHO2 (pleckstrin homology domain containing O2)
- SARS2 (seryl-tRNA synthetase 2, mitochondrial)
- POLM (DNA polymerase mu)
- HOXA4 (homeobox A4)
- SNX10 (sorting nexin 10)
- DECR2 (2,4-dienoyl-CoA reductase 2)
- ATXN2 (ataxin 2)
- TRAPPC12 (trafficking protein particle complex subunit 12)
- RPE (ribulose-5-phosphate-3-epimerase)
- MTERF4 (mitochondrial transcription termination factor 4)
- MTG1 (mitochondrial ribosome associated GTPase 1)
- CLDN17 (claudin 17)
- AIRIM (AFG2 interacting ribosome maturation factor)
- MAGT1 (magnesium transporter 1)
- GLRA2 (glycine receptor alpha 2)
- ZNF324 (zinc finger protein 324)
- GBA1LP (glucosylceramidase beta 1 like, pseudogene)
- ANKRD40 (ankyrin repeat domain 40)
- JRKL (JRK like)
- RAD54L (RAD54 like)
- CYP2J2 (cytochrome P450 family 2 subfamily J member 2)
- MYL12B (myosin light chain 12B)
- TLN1 (talin 1)
- LRRC37A4P (leucine rich repeat containing 37 member A4, pseudogene)
- KDR (kinase insert domain receptor)
- MNMIP1 (manchette microtubule inner protein 1)
- BPHL (biphenyl hydrolase like)
- FGD6 (FYVE, RhoGEF and PH domain containing 6)
- EFNA1 (ephrin A1)
- TRAPPC14 (trafficking protein particle complex subunit 14)
- SH3GL1 (SH3 domain containing GRB2 like 1, endophilin A2)
- MON1B (MON1 vesicular trafficking associated B)
- DHX38 (DEAH-box helicase 38)
- MUL1 (mitochondrial E3 ubiquitin protein ligase 1)
- SMYD5 (SMYD family member 5)
- NTSR1 (neurotensin receptor 1)
- XPA (XPA, DNA damage recognition and repair factor)
- JUNB (JunB proto-oncogene, AP-1 transcription factor subunit)
- ELAVL2 (ELAV like RNA binding protein 2)
